# CRCGN014_HEPG2_24H:C10

Organism: Homo sapiens
Source: Harmonizome dataset Carcinogenome Chemical Perturbation Carcinogenicity Signatures
Set type: small molecule perturbation
Association: gene-small molecule perturbation associations by differential expression of gene following small molecule perturbation
Measurement: gene expression by L1000 assay

maleic hydrazide 39.8 um perturbation at 24 h in HEPG2 (Carcinogenome)

Increased expression (37):
- CXCL2 (C-X-C motif chemokine ligand 2)
- SMIM40 (small integral membrane protein 40)
- NUDT9 (nudix hydrolase 9)
- PLCB3 (phospholipase C beta 3)
- LCN2 (lipocalin 2)
- IKBKE (inhibitor of nuclear factor kappa B kinase subunit epsilon)
- ANO1 (anoctamin 1)
- DCUN1D4 (defective in cullin neddylation 1 domain containing 4)
- RPP38 (ribonuclease P/MRP subunit p38)
- NOTCH1 (notch receptor 1)
- CCDC92 (coiled-coil domain containing 92)
- AMDHD2 (amidohydrolase domain containing 2)
- ADRB2 (adrenoceptor beta 2)
- BIRC2 (baculoviral IAP repeat containing 2)
- HERC6 (HECT and RLD domain containing E3 ubiquitin protein ligase family member 6)
- MAP3K4 (mitogen-activated protein kinase kinase kinase 4)
- TREM1 (triggering receptor expressed on myeloid cells 1)
- DDR1 (discoidin domain receptor tyrosine kinase 1)
- IKZF1 (IKAROS family zinc finger 1)
- P4HTM (prolyl 4-hydroxylase, transmembrane)
- EPHB2 (EPH receptor B2)
- CXCR4 (C-X-C motif chemokine receptor 4)
- CYCS (cytochrome c, somatic)
- ABCC5 (ATP binding cassette subfamily C member 5)
- DYRK3 (dual specificity tyrosine phosphorylation regulated kinase 3)
- KDM5A (lysine demethylase 5A)
- PFKL (phosphofructokinase, liver type)
- PAGR1 (PAXIP1 associated glutamate rich protein 1)
- POLG2 (DNA polymerase gamma 2, accessory subunit)
- RING1 (ring finger protein 1)
- BPHL (biphenyl hydrolase like)
- GLI3 (GLI family zinc finger 3)
- FZD7 (frizzled class receptor 7)
- PRPF39 (pre-mRNA processing factor 39)
- GATA3 (GATA binding protein 3)
- TRAPPC8 (trafficking protein particle complex subunit 8)
- AGPAT1 (1-acylglycerol-3-phosphate O-acyltransferase 1)

Decreased expression (40):
- LDHD (lactate dehydrogenase D)
- PCNA (proliferating cell nuclear antigen)
- UGDH (UDP-glucose 6-dehydrogenase)
- SLC5A6 (solute carrier family 5 member 6)
- PPP2R3C (protein phosphatase 2 regulatory subunit B''gamma)
- KDM3A (lysine demethylase 3A)
- SLC25A13 (solute carrier family 25 member 13)
- GADD45A (growth arrest and DNA damage inducible alpha)
- CD320 (CD320 molecule)
- GTPBP8 (GTP binding protein 8)
- HSD17B11 (hydroxysteroid 17-beta dehydrogenase 11)
- DNAJA3 (DnaJ heat shock protein family (Hsp40) member A3)
- ZNF586 (zinc finger protein 586)
- CCDC86 (coiled-coil domain containing 86)
- SLC7A5 (solute carrier family 7 member 5)
- TRIB3 (tribbles pseudokinase 3)
- RPIA (ribose 5-phosphate isomerase A)
- TSPAN4 (tetraspanin 4)
- CTSD (cathepsin D)
- CCNB2 (cyclin B2)
- HMG20B (high mobility group 20B)
- CD58 (CD58 molecule)
- RGS2 (regulator of G protein signaling 2)
- HAT1 (histone acetyltransferase 1)
- FABP5 (fatty acid binding protein 5)
- CHMP4B (charged multivesicular body protein 4B)
- ST6GALNAC2 (ST6 N-acetylgalactosaminide alpha-2,6-sialyltransferase 2)
- THAP11 (THAP domain containing 11)
- GNAS (GNAS complex locus)
- LRPAP1 (LDL receptor related protein associated protein 1)
- SNX11 (sorting nexin 11)
- PLA2G4C (phospholipase A2 group IVC)
- NT5DC2 (5'-nucleotidase domain containing 2)
- NVL (nuclear VCP like)
- HSPBAP1 (HSPB1 associated protein 1)
- ATP6V1D (ATPase H+ transporting V1 subunit D)
- TARBP1 (tRNA guanosine 2 -O-methyltransferase TARBP1)
- SNTB2 (syntrophin beta 2)
- PKIG (cAMP-dependent protein kinase inhibitor gamma)
- ANKRD10 (ankyrin repeat domain 10)
